Organism: Mus musculus (genes given as human orthologs)
Source: ChEA3 benchmark signatures
Content: genes that go down after a single transcription factor is knocked out, knocked down or overexpressed (GEO study)

Genes (279):
SAA3P, FOLR2, PLVAP, DUSP6, RECK, CD79A, PLIN5, NCOA2, SIRPA, ADCY7, NRN1, IL18BP, PPBP, ADRB2, FNIP2, CCN1, LST1, SLC41A2, ZPR1, ITGAL, IFIT2, NPR2, FMO5, GBP3, THRSP,
SNED1, CD86, MARCO, DMBT1, UBD, CLEC7A, GZMK, APCS, KCNJ10, GBP6, CASP1, ZFAND4, TYROBP, ITGB2, GLIPR1, LCP2, MPEG1, G6PC1, IGSF6, TIMD4, PDK1, CD68, IGHM, FERMT3, CAPG,
MPP4, NR2F6, GCK, CSF1R, THEMIS2, SERPINA7, CYBB, C1QA, CLEC1B, GLUL, NSDHL, BANK1, IDI1, ADGRE4P, LRATD2, THY1, ABCG5, ARHGEF3, SCARB1, KYAT3, CELA1, KHK, CD24, HGFAC, FCGR3A,
JUN, NKG7, ARRDC2, ADGRE1, PDK4, CXCL13, TENT5A, SLC38A2, RNASE4, ZFP36, ANG, GDF15, SLC22A7, DDAH1, TREML4, TFEC, KLF10, PPP1R3B, PLIN4, ADH4, CD44, KRT19, CYTIP, CRIP1, LBR,
COLEC10, MKI67, MEG3, RAB8B, SELPLG, CD52, C1QC, KCNK5, MLXIPL, RHBG, CXCL9, GSTM3, TRA, LY86, JCHAIN, NIT2, FCER1G, C1QB, PTGDS, STK17B, EGR1, CALHM6, RRM2, IRF7, PLD4,
LILRB1, SDR9C7, SLC15A3, FYB1, GRAMD1C, PLA2G7, LILRB4, FDPS, ENHO, IRF2BP2, FPR1, CYP51A1, MNDA, FABP5, CEBPB, DOCK10, GADD45G, CD5L, TENT5C, ATP1B3, TM6SF1, GPD2, DUSP26, CDK1, ST6GAL1,
LGALS3, CSRP3, NIBAN1, RDH11, IRS1, ARRDC3, CLEC4F, NRP2, ATF3, FOS, CYP17A1, LIPC, CYP2G1P, DCT, LY9, MUSTN1, HMGCR, GBE1, TMSB4X, PLEKHF1, CYBA, SLC3A1, DDIT4, ADAMDEC1, MAFF,
GRPEL2, VCAM1, LIPG, NR0B2, PPP1R3C, IKZF1, LIN7A, TNFRSF1B, CFP, IGLC2, GPSM3, SLC11A1, ZBTB16, TXNIP, ABCG8, CYP26A1, CCL8, POU2AF1, GVINP1, ABCB11, GADD45A, CD48, OSGIN1, TIFA, RGS1,
AQP8, VSIG4, PLTP, TLR1, SLC25A47, SULT1C2, IGHG1, CXCL1, CTSS, JUNB, SLC35G1, FMO3, TENM3, CCND1, PCP4L1, NOCT, BHLHE40, PTPN22, PLAC8, LECT2, CXCR4, SREBF1, LPIN1, RNF152, ARHGDIB,
CD74, HS6ST1, SNHG3, FASN, RFX4, MT1A, LGMN, IFRD1, LSP1, GULOP, B3GALNT1, RGS16, KLF2, CYP1A2, ENPEP, SHLD2, PLCXD2, GPR65, MZB1, PIK3R5, DUSP1, CELSR1, PIGF, SLC22A1, DIO1,
HCK, MERTK, CCL5, IER2, PDE6C, GBP7, MAFB, IL2RG, GBP2, NFKBIA, SAA4, AIF1, SLC30A10, TUBA1B, PTP4A1, AR, SLC40A1, CNMD, PPP1R3G, AVPR1A, P2RY6, FPR2, BST2, PTPRC, CD72,
SERPINA6, ELOVL6, SLAMF8, NXPE2

Experiment: NCOA2 KO MOUSE GSE55002 CREEDSID GENE 199 DOWN
